Organism: Homo sapiens
Source: Enrichr library LINCS L1000 Chem Pert
Set type: genes differentially expressed after treatment with a drug or compound
Resource: https://clue.io/

Up-regulated or higher (214):
ABAT, ABHD4, ABLIM1, ACKR3, ACTG2, ADIRF, AHNAK, AHNAK2, ALDH1A1, ALDOC, AMZ2, ANXA4, ANXA9, AOPEP, APOD, ATF3, ATP1A2, ATP1B1, ATP2B4, BBS1, BDH2, BEX1, BEX4, BST2, BTG1,
BTG2, C14orf132, C1R, C1RL, C1S, C3, CAPN1, CAPN3, CBLB, CCN3, CCPG1, CDKN1A, CDKN1C, CEACAM5, CELF2, CES2, CFB, CFD, CITED2, CKB, CLU, COL14A1, COL21A1, CRABP2, CRYAB,
CTSA, CTSH, DCN, DDR1, DDR2, DECR1, DES, DIXDC1, DNAJB2, DUSP1, EFEMP1, EFNA1, ERBB2, F13A1, FDXR, FEZ1, FGFR3, FKBP1B, FOSB, FOXO4, FTH1, GPC1, GPC4, GPM6A, GPM6B,
GPNMB, GSN, GSTA1, GSTA4, GSTT1, GULP1, H2AC6, H2BC5, HBP1, HCFC1R1, HLA-B, HLA-DRB1, HLA-E, HMG20B, HMGCR, HOOK2, HSPB2, HSPB8, IDH1, IDUA, IFI6, IGFBP5, IRF9, JUN, KRT15,
KRT19, LAMB2, LMBRD1, LTBP3, MAF, MAGEA3, MAGED2, MATN2, MEF2C, MEIS1, METRN, MINDY1, MTSS1, MUC1, MVP, MXI1, MXRA5, MYL9, MYLK, NCAM1, NCK2, NEAT1, NEU1, NFIL3, NFKBIA,
NHERF1, NINJ1, NME3, NOL3, NRCAM, NUPR1, OBSL1, OLFML2A, OLFML3, ORAI3, OSBPL9, PALLD, PBX1, PBXIP1, PDCD4, PDGFD, PGAP3, PGGHG, PHYH, PIK3C2B, PIK3R1, PIR, PLAAT4, PLEKHB1, PLPP1,
PLXNB1, PNRC1, POLD4, PPIC, PPL, PRAF2, PRUNE2, PTN, PYCARD, PYGL, QPRT, RALGDS, RARRES2, RBKS, RBP1, REEP1, RETREG1, RHOB, ROGDI, SCNN1A, SCPEP1, SCRG1, SELENBP1, SERPINB3, SERPINB4,
SERPINF1, SIDT2, SLC67A1, SLC6A8, SMARCD3, SORBS2, SOX2, SOX4, SPAG4, SPATA20, SPON2, ST6GALNAC2, STON1, SULT1A1, SULT1A2, SYNPO, TAGLN, TM7SF2, TMEM134, TMEM135, TMEM45A, TNFSF10, TNNC1, TP53I3, TP53TG1,
TPD52L1, TPP1, TPPP3, TRAPPC6A, TRIM2, TRIM22, TSPAN31, TTC39A, TXNIP, VAT1, VAV3, WIPI1, YPEL5, ZMAT3

Down-regulated or lower (189):
CKS1B, SEH1L, PNP, CCND1, GTSE1, AGTR1, PAICS, IGFBP3, HSPA6, MAFF, KIF4A, RFC3, FABP5, RRS1, MYBL1, NT5E, KIF23, NOLC1, ENG, DHRS2, MCM6, TACC3, PHLDA1, SPRY4, MYO10,
MCUR1, TLR4, COL4A2, AGO2, SPC25, PPARG, ODC1, ANP32E, YKT6, BRCA1, SHCBP1, SLC20A1, RRM2, MAK16, DUSP4, MSH2, CCNB1, HSPA1A, MKI67, PBK, HSPH1, KRT18, CCNA2, GINS2, KCTD12,
CCNE2, DDX21, EIF4EBP1, GPRC5A, KIF11, SPRY2, HMGB2, CDC6, BUB1, KIF18B, GALNT14, PPAT, UBE2C, EPHA2, BIRC5, POLR1G, USP1, MCM3, SPTAN1, CST1, VRK1, EREG, CENPA, FCN1, PLAUR,
AREG, AURKA, CENPE, HJURP, MGLL, MCM7, NET1, PDLIM5, RFC5, ETV4, SRSF7, ETV5, TRIP13, ATAD2, TSPAN5, MMP1, DKK1, TMEM158, SRGN, UPP1, FEN1, APOBEC3B, ASF1B, TIPIN, UCK2,
HMGA1, CENPF, CENPU, CKS2, CDCA4, STC1, MTHFD2, DUSP5, GTPBP4, CEP55, FASN, TMPO, HNRNPAB, CENPN, ENC1, TFPI2, CDC45, FJX1, DUSP6, HELLS, NEIL3, INHBA, ETV1, CD24, MELK,
NOP16, TMEM70, SCML1, DTL, SYNCRIP, DBF4, ECT2, HSPA8, RFC2, HBEGF, RAD51, ASPM, ITGA6, PLK1, PHLDA2, TSR1, TPX2, NRGN, PLAT, BUB1B, DSCC1, MICAL2, CEMIP2, HMGA2, PDSS1,
CDC25A, GUCY1A1, ZWINT, YRDC, RACGAP1, ANO1, SLCO4A1, TOP2A, CCNF, MCM4, FANCI, CXCL1, AURKB, TM4SF1, PLP2, EXO1, GINS1, SH2B3, BASP1, FOSL1, KIF15, DLGAP5, CTPS1, DKK4, MCM10,
MYC, IER3, MAD2L1, AMD1, PMAIP1, KIF14, GAL, LCP1, TTK, NCAPG, ITGB5, CBFB, CDK1, SUV39H1

Gene set: LJP006 A375 24H-PD-0325901-1.11
